# CRCGN014_HEPG2_3H:C07

Organism: Homo sapiens
Source: Harmonizome dataset Carcinogenome Chemical Perturbation Carcinogenicity Signatures
Set type: small molecule perturbation
Association: gene-small molecule perturbation associations by differential expression of gene following small molecule perturbation
Measurement: gene expression by L1000 assay

2-ethyl-2-hexenal 39.6 um perturbation at 3 h in HEPG2 (Carcinogenome)

Increased expression (25):
UBQLN2, STIMATE, CBR3, ABCC5, ADRB2, CLPX, MELK, SLC27A3, RPP38, DYRK3, CYCS, GSTZ1, VAV3, LPAR2, ZNF589, HLA-DRA, DIPK1A, MEST, SELENBP1, SFTPB, IKBKE, RFNG, SHC1, LY96, ILK

Decreased expression (17):
LDHD, IARS2, CCNB2, GNAS, SLC7A5, IDH1, TBC1D31, TLCD3A, DNMT1, ERC2, NUSAP1, LSM6, RGS2, SNX11, FIP1L1, HERPUD1, SKIC3
